Gene list: Ozagrel
Species: Homo sapiens
Database: Enrichr library Proteomics Drug Atlas 2023
Set type: proteins whose abundance changes after treatment with a compound
Resource: https://www.nature.com/articles/s41587-022-01539-0

Up-regulated or higher (145):
- NFE2L3 (NFE2 like bZIP transcription factor 3)
- RCBTB1 (RCC1 and BTB domain containing protein 1)
- PIP4P2 (phosphatidylinositol-4,5-bisphosphate 4-phosphatase 2)
- POMT2 (protein O-mannosyltransferase 2)
- PDP2 (pyruvate dehydrogenase phosphatase catalytic subunit 2)
- RPL30 (ribosomal protein L30)
- TBC1D12 (TBC1 domain family member 12)
- CNBP (CCHC-type zinc finger nucleic acid binding protein)
- SUMO1 (small ubiquitin like modifier 1)
- MED7 (mediator complex subunit 7)
- PCNX1 (pecanex 1)
- AK6 (adenylate kinase 6)
- SIMC1 (SUMO interacting motifs containing 1)
- NDUFAB1 (NADH:ubiquinone oxidoreductase subunit AB1)
- YIF1B (Yip1 interacting factor homolog B, membrane trafficking protein)
- CCT4 (chaperonin containing TCP1 subunit 4)
- ARL16 (ARF like GTPase 16)
- IFITM3 (interferon induced transmembrane protein 3)
- PDGFC (platelet derived growth factor C)
- PRPS1 (phosphoribosyl pyrophosphate synthetase 1)
- MAT1A (methionine adenosyltransferase 1A)
- TRMT112 (tRNA methyltransferase activator subunit 11-2)
- DPY30 (dpy-30 histone methyltransferase complex regulatory subunit)
- UBE2R2 (ubiquitin conjugating enzyme E2 R2)
- TRIM7 (tripartite motif containing 7)
- PTBP1 (polypyrimidine tract binding protein 1)
- PMF1 (polyamine modulated factor 1)
- UBE2D3 (ubiquitin conjugating enzyme E2 D3)
- ELOC (elongin C)
- OXA1L (OXA1L mitochondrial inner membrane insertase)
- PLEKHM1 (pleckstrin homology and RUN domain containing M1)
- PLEKHG3 (pleckstrin homology and RhoGEF domain containing G3)
- TIMM17B (translocase of inner mitochondrial membrane 17B)
- CIAO3 (cytosolic iron-sulfur assembly component 3)
- CLNS1A (chloride nucleotide-sensitive channel 1A)
- GID8 (GID complex subunit 8 homolog)
- TRAF3 (TNF receptor associated factor 3)
- NOS3 (nitric oxide synthase 3)
- FKBP1A (FKBP prolyl isomerase 1A)
- ZIC5 (Zic family zinc finger 5)
- PKM (pyruvate kinase M1/2)
- HNRNPA1 (heterogeneous nuclear ribonucleoprotein A1)
- DHRS2 (dehydrogenase/reductase 2)
- ZNF302 (zinc finger protein 302)
- TPM2 (tropomyosin 2)
- UTP23 (UTP23 small subunit processome component)
- CENPP (centromere protein P)
- DAP (death associated protein)
- RCN2 (reticulocalbin 2)
- CCNYL1 (cyclin Y like 1)
- RPL32 (ribosomal protein L32)
- EIF4A1 (eukaryotic translation initiation factor 4A1)
- SLC35A1 (solute carrier family 35 member A1)
- EIF3H (eukaryotic translation initiation factor 3 subunit H)
- UQCRH (ubiquinol-cytochrome c reductase hinge protein)
- PLAUR (plasminogen activator, urokinase receptor)
- DNAH8 (dynein axonemal heavy chain 8)
- ARID3A (AT-rich interaction domain 3A)
- TWSG1 (twisted gastrulation BMP signaling modulator 1)
- IGFBP6 (insulin like growth factor binding protein 6)
- LRFN1 (leucine rich repeat and fibronectin type III domain containing 1)
- DES (desmin)
- HIKESHI (heat shock protein nuclear import factor hikeshi)
- BRCC3 (BRCA1/BRCA2-containing complex subunit 3)
- TMPO (thymopoietin)
- KANK3 (KN motif and ankyrin repeat domains 3)
- NFYB (nuclear transcription factor Y subunit beta)
- PRRX2 (paired related homeobox 2)
- FKBP4 (FKBP prolyl isomerase 4)
- TANC2 (tetratricopeptide repeat, ankyrin repeat and coiled-coil containing 2)
- MLLT3 (MLLT3 super elongation complex subunit)
- SPNS1 (SPNS lysolipid transporter 1, lysophospholipid)
- SPRED2 (sprouty related EVH1 domain containing 2)
- RPLP1 (ribosomal protein lateral stalk subunit P1)
- THAP11 (THAP domain containing 11)
- PSMB1 (proteasome 20S subunit beta 1)
- PTMS (parathymosin)
- LBR (lamin B receptor)
- ZNF57 (zinc finger protein 57)
- ENO1 (enolase 1)
- SAV1 (salvador family WW domain containing protein 1)
- PRKD3 (protein kinase D3)
- DIPK1B (divergent protein kinase domain 1B)
- RPL26L1 (ribosomal protein L26 like 1)
- MEMO1 (mediator of cell motility 1)
- RGN (regucalcin)
- SGF29 (SAGA complex associated factor 29)
- TRIP6 (thyroid hormone receptor interactor 6)
- JPT1 (Jupiter microtubule associated homolog 1)
- FKBP5 (FKBP prolyl isomerase 5)
- TOX2 (TOX high mobility group box family member 2)
- POLR1D (RNA polymerase I and III subunit D)
- MALSU1 (mitochondrial assembly of ribosomal large subunit 1)
- CENPO (centromere protein O)
- TCP1 (t-complex 1)
- BCLAF3 (BCLAF1 and THRAP3 family member 3)
- TPP1 (tripeptidyl peptidase 1)
- TJP1 (tight junction protein 1)
- CALU (calumenin)
- PCLO (piccolo presynaptic cytomatrix protein)
- TAF1L (TATA-box binding protein associated factor 1 like)
- ANP32A (acidic nuclear phosphoprotein 32 family member A)
- YBX3 (Y-box binding protein 3)
- ATP8B2 (ATPase phospholipid transporting 8B2)
- HDAC1 (histone deacetylase 1)
- MAZ (MYC associated zinc finger protein)
- SDF2 (stromal cell derived factor 2)
- ADM (adrenomedullin)
- KMT2B (lysine methyltransferase 2B)
- ATP5F1D (ATP synthase F1 subunit delta)
- SEH1L (SEH1 like nucleoporin)
- TPM4 (tropomyosin 4)
- PTMA (prothymosin alpha)
- RIOX2 (ribosomal oxygenase 2)
- RPL37A (ribosomal protein L37a)
- PAIP2 (poly(A) binding protein interacting protein 2)
- RWDD1 (RWD domain containing 1)
- ATG101 (autophagy related 101)
- DNAAF2 (dynein axonemal assembly factor 2)
- ARRDC1 (arrestin domain containing 1)
- FUS (FUS DNA/RNA binding protein)
- CCT2 (chaperonin containing TCP1 subunit 2)
- TMEM14C (transmembrane protein 14C)
- ZCCHC24 (zinc finger CCHC-type containing 24)
- NAP1L1 (nucleosome assembly protein 1 like 1)
- TTLL4 (tubulin tyrosine ligase like 4)
- IER2 (immediate early response 2)
- PNPT1 (polyribonucleotide nucleotidyltransferase 1)
- CNTN1 (contactin 1)
- KDF1 (keratinocyte differentiation factor 1)
- FDXACB1 (ferredoxin-fold anticodon binding domain containing 1)
- FAU (FAU ubiquitin like and ribosomal protein S30 fusion)
- PRDM16 (PR/SET domain 16)
- SAXO6 (stabilizer of axonemal microtubules 6)
- EPHA5 (EPH receptor A5)
- RPL3 (ribosomal protein L3)
- MLLT6 (MLLT6, PHD finger containing)
- NASP (nuclear autoantigenic sperm protein)
- NLGN2 (neuroligin 2)
- MYO18B (myosin XVIIIB)
- RPS27A (ribosomal protein S27a)
- TCP11L1 (t-complex 11 like 1)
- HOXB4 (homeobox B4)
- TSEN15 (tRNA splicing endonuclease subunit 15)
- COQ4 (coenzyme Q4)

Down-regulated or lower (147):
- ATP6V0C (ATPase H+ transporting V0 subunit c)
- METAP1D (methionyl aminopeptidase type 1D, mitochondrial)
- IER3IP1 (immediate early response 3 interacting protein 1)
- LDHD (lactate dehydrogenase D)
- KLHL25 (kelch like family member 25)
- ZNF808 (zinc finger protein 808)
- F10 (coagulation factor X)
- OSGIN2 (oxidative stress induced growth inhibitor family member 2)
- ZC3H12A (zinc finger CCCH-type containing 12A)
- VPS13A (vacuolar protein sorting 13 homolog A)
- BAIAP2 (BAR/IMD domain containing adaptor protein 2)
- CETN2 (centrin 2)
- NEBL (nebulette)
- ZNF587 (zinc finger protein 587)
- PIGW (phosphatidylinositol glycan anchor biosynthesis class W)
- BTN2A1 (butyrophilin subfamily 2 member A1)
- RPL36A (ribosomal protein L36a)
- STARD5 (StAR related lipid transfer domain containing 5)
- UBE2A (ubiquitin conjugating enzyme E2 A)
- TMEM41B (transmembrane protein 41B)
- SLC4A3 (solute carrier family 4 member 3)
- TMEM177 (transmembrane protein 177)
- TMEM184A (transmembrane protein 184A)
- SLC25A26 (solute carrier family 25 member 26)
- DPYD (dihydropyrimidine dehydrogenase)
- FAM135B (family with sequence similarity 135 member B)
- MON1B (MON1 vesicular trafficking associated B)
- NAGS (N-acetylglutamate synthase)
- LASP1 (LIM and SH3 protein 1)
- ZNF35 (zinc finger protein 35)
- PLA2G12A (phospholipase A2 group XIIA)
- PSAT1 (phosphoserine aminotransferase 1)
- PPP1R14C (protein phosphatase 1 regulatory inhibitor subunit 14C)
- ERG28 (ergosterol biosynthesis 28 homolog)
- ACP1 (acid phosphatase 1)
- PTK6 (protein tyrosine kinase 6)
- SLC35F2 (solute carrier family 35 member F2)
- DUS4L (dihydrouridine synthase 4 like)
- JDP2 (Jun dimerization protein 2)
- SERPINE1 (serpin family E member 1)
- SERINC1 (serine incorporator 1)
- DGKE (diacylglycerol kinase epsilon)
- MAN2C1 (mannosidase alpha class 2C member 1)
- GRAMD2B (GRAM domain containing 2B)
- SLC49A4 (solute carrier family 49 member 4)
- NOTCH3 (notch receptor 3)
- HSD11B2 (hydroxysteroid 11-beta dehydrogenase 2)
- IFIH1 (interferon induced with helicase C domain 1)
- GGA1 (golgi associated, gamma adaptin ear containing, ARF binding protein 1)
- ZBTB43 (zinc finger and BTB domain containing 43)
- TMSB10 (thymosin beta 10)
- RAB40C (RAB40C, member RAS oncogene family)
- PRMT8 (protein arginine methyltransferase 8)
- SRD5A3 (steroid 5 alpha-reductase 3)
- RPUSD1 (RNA pseudouridine synthase domain containing 1)
- RNF13 (ring finger protein 13)
- EGR1 (early growth response 1)
- FBXO46 (F-box protein 46)
- SGPP1 (sphingosine-1-phosphate phosphatase 1)
- CALB2 (calbindin 2)
- PBX3 (PBX homeobox 3)
- HINT3 (histidine triad nucleotide binding protein 3)
- ZNF714 (zinc finger protein 714)
- TNKS2 (tankyrase 2)
- S100A5 (S100 calcium binding protein A5)
- PRKCB (protein kinase C beta)
- MT1X (metallothionein 1X)
- FBXL15 (F-box and leucine rich repeat protein 15)
- RBM18 (RNA binding motif protein 18)
- SUPT7L (SPT7 like, STAGA complex subunit gamma)
- COL13A1 (collagen type XIII alpha 1 chain)
- CUX2 (cut like homeobox 2)
- PIK3CD (phosphatidylinositol-4,5-bisphosphate 3-kinase catalytic subunit delta)
- KLK6 (kallikrein related peptidase 6)
- TMEM147 (transmembrane protein 147)
- GLMP (glycosylated lysosomal membrane protein)
- CDC26 (cell division cycle 26)
- ZNF618 (zinc finger protein 618)
- CCDC112 (coiled-coil domain containing 112)
- DDTL (D-dopachrome tautomerase like)
- RHBDF1 (rhomboid 5 homolog 1)
- CLGN (calmegin)
- CTSZ (cathepsin Z)
- SVIP (small VCP interacting protein)
- NSL1 (NSL1 component of MIS12 kinetochore complex)
- TMED9 (transmembrane p24 trafficking protein 9)
- MCPH1 (microcephalin 1)
- RNF7 (ring finger protein 7)
- CKS2 (CDC28 protein kinase regulatory subunit 2)
- ATL1 (atlastin GTPase 1)
- ALDH1A1 (aldehyde dehydrogenase 1 family member A1)
- PPP1R15B (protein phosphatase 1 regulatory subunit 15B)
- CLCN2 (chloride voltage-gated channel 2)
- E2F8 (E2F transcription factor 8)
- ANKRD18B (ankyrin repeat domain 18B)
- TOB1 (transducer of ERBB2, 1)
- SGMS2 (sphingomyelin synthase 2)
- LYST (lysosomal trafficking regulator)
- RAB26 (RAB26, member RAS oncogene family)
- GPX1 (glutathione peroxidase 1)
- TFAP2C (transcription factor AP-2 gamma)
- DRC4 (dynein regulatory complex subunit 4)
- ZNF22 (zinc finger protein 22)
- SPIN4 (spindlin family member 4)
- CYBA (cytochrome b-245 alpha chain)
- UNKL (unk like zinc finger)
- IFT27 (intraflagellar transport 27)
- FBXO17 (F-box protein 17)
- ITGA7 (integrin subunit alpha 7)
- ARHGAP23 (Rho GTPase activating protein 23)
- TOLLIP (toll interacting protein)
- GATD1 (glutamine amidotransferase class 1 domain containing 1)
- ZC3HAV1 (zinc finger CCCH-type containing, antiviral 1)
- VWA5B2 (von Willebrand factor A domain containing 5B2)
- CCDC57 (coiled-coil domain containing 57)
- TMUB2 (transmembrane and ubiquitin like domain containing 2)
- RPL23 (ribosomal protein L23)
- ZNF729 (zinc finger protein 729)
- PDGFRL (platelet derived growth factor receptor like)
- CYP24A1 (cytochrome P450 family 24 subfamily A member 1)
- SAP30L (SAP30 like)
- QTMAN (queuosine-tRNA mannosyltransferase)
- ALYREF (Aly/REF export factor)
- KIF21B (kinesin family member 21B)
- GFER (growth factor, augmenter of liver regeneration)
- RNASET2 (ribonuclease T2)
- TAPT1 (transmembrane anterior posterior transformation 1)
- UPF3A (UPF3A regulator of nonsense mediated mRNA decay)
- PTRHD1 (peptidyl-tRNA hydrolase domain containing 1)
- ZMYM5 (zinc finger MYM-type containing 5)
- KCTD21 (potassium channel tetramerization domain containing 21)
- HBA1 (hemoglobin subunit alpha 1)
- PNPO (pyridoxamine 5'-phosphate oxidase)
- SLC25A30 (solute carrier family 25 member 30)
- PRSS23 (serine protease 23)
- ENPP5 (ectonucleotide pyrophosphatase/phosphodiesterase family member 5)
- PDIA4 (protein disulfide isomerase family A member 4)
- ZNF564 (zinc finger protein 564)
- PAH (phenylalanine hydroxylase)
- LYRM1 (LYR motif containing 1)
- DOLPP1 (dolichyldiphosphatase 1)
- SERINC5 (serine incorporator 5)
- CBR1 (carbonyl reductase 1)
- ZNF236 (zinc finger protein 236)
- ZBTB47 (zinc finger and BTB domain containing 47)
- COL14A1 (collagen type XIV alpha 1 chain)
- FAM241B (family with sequence similarity 241 member B)
